CRCGN013_HEPG2_24H:H05
Homo sapiens, Harmonizome dataset Carcinogenome Chemical Perturbation Carcinogenicity Signatures

methacrylonitrile 2.61 um perturbation at 24 h in HEPG2 (Carcinogenome)

Set type: small molecule perturbation
Association: gene-small molecule perturbation associations by differential expression of gene following small molecule perturbation
Measurement: gene expression by L1000 assay

Increased expression (17):
- PHKA1 (phosphorylase kinase regulatory subunit alpha 1)
- TBP (TATA-box binding protein)
- PRR15L (proline rich 15 like)
- JADE2 (jade family PHD finger 2)
- PAF1 (PAF1 component of Paf1/RNA polymerase II complex)
- ANO1 (anoctamin 1)
- HOXA10 (homeobox A10)
- E2F2 (E2F transcription factor 2)
- NOTCH1 (notch receptor 1)
- HSPA1A (heat shock protein family A (Hsp70) member 1A)
- ABCC5 (ATP binding cassette subfamily C member 5)
- PDLIM1 (PDZ and LIM domain 1)
- CEBPZ (CCAAT enhancer binding protein zeta)
- TBXA2R (thromboxane A2 receptor)
- LCN2 (lipocalin 2)
- P4HTM (prolyl 4-hydroxylase, transmembrane)
- C2CD2 (C2 calcium dependent domain containing 2)

Decreased expression (18):
DHRS7 PCNA C2CD5 ZNF586 ZMIZ1 FGFR4 CCNB1 PCK2 OXA1L DSG2 PPP2R5E FASTKD5 MAPK13 CDC20 BCL2L10 CASP7 RPS4Y1 FBXO7
